Organism: Homo sapiens
Source: Enrichr library LINCS L1000 Chem Pert
Set type: genes differentially expressed after treatment with a drug or compound
Resource: https://clue.io/

Up-regulated or higher (16):
APBA1 APOA1 BATF CXCL2 DMWD DSG2 ESR1 GRK6 IL22RA1 KIR3DL1 NOTCH1 NRG1 OR10J1 PNMA2 RENBP TMPRSS3

Down-regulated or lower (11):
- ARAP2 (ArfGAP with RhoGAP domain, ankyrin repeat and PH domain 2)
- ARL3 (ARF like GTPase 3)
- C8A (complement C8 alpha chain)
- CCND2 (cyclin D2)
- CLSPN (claspin)
- CNOT4 (CCR4-NOT transcription complex subunit 4)
- DDX5 (DEAD-box helicase 5)
- DNAH3 (dynein axonemal heavy chain 3)
- DSP (desmoplakin)
- ELK4 (ETS transcription factor ELK4)
- GRIN1 (glutamate ionotropic receptor NMDA type subunit 1)

Gene list: CPC005 VCAP 24H-thioridazine hydrochloride-10.0
